CPC012 ASC 24H-BRD-K03736784-10.0
Homo sapiens, Enrichr library LINCS L1000 Chem Pert

Set type: genes differentially expressed after treatment with a drug or compound
Resource: https://clue.io/

Up-regulated or higher (29):
- ADSL (adenylosuccinate lyase)
- AMZ2 (archaelysin family metallopeptidase 2)
- ATP2A2 (ATPase sarcoplasmic/endoplasmic reticulum Ca2+ transporting 2)
- ATP5PD (ATP synthase peripheral stalk subunit d)
- ATP6V1F (ATPase H+ transporting V1 subunit F)
- BCAN (brevican)
- BZW1 (basic leucine zipper and W2 domains 1)
- CA6 (carbonic anhydrase 6)
- CALCRL (calcitonin receptor like receptor)
- COL6A2 (collagen type VI alpha 2 chain)
- CRCT1 (cysteine rich C-terminal 1)
- CYP1A2 (cytochrome P450 family 1 subfamily A member 2)
- EMX1 (empty spiracles homeobox 1)
- GMNN (geminin DNA replication inhibitor)
- GNL3L (G protein nucleolar 3 like)
- HCG4B (HLA complex group 4B)
- IL17RC (interleukin 17 receptor C)
- LHFPL6 (LHFPL tetraspan subfamily member 6)
- LILRB3 (leukocyte immunoglobulin like receptor B3)
- LMX1B (LIM homeobox transcription factor 1 beta)
- LOC220594
- LPGAT1 (lysophosphatidylglycerol acyltransferase 1)
- OLFML2B (olfactomedin like 2B)
- PMM2 (phosphomannomutase 2)
- PTK2B (protein tyrosine kinase 2 beta)
- RAD50 (RAD50 double strand break repair protein)
- SHTN1 (shootin 1)
- SMC1A (structural maintenance of chromosomes 1A)
- TMEM258 (transmembrane protein 258)

Down-regulated or lower (39):
- AKT1 (AKT serine/threonine kinase 1)
- APBB2 (amyloid beta precursor protein binding family B member 2)
- APMAP (adipocyte plasma membrane associated protein)
- ARHGAP28 (Rho GTPase activating protein 28)
- ARHGAP33 (Rho GTPase activating protein 33)
- ATG9A (autophagy related 9A)
- BAZ2A (bromodomain adjacent to zinc finger domain 2A)
- BCLAF1 (BCL2 associated transcription factor 1)
- CCDC85B (coiled-coil domain containing 85B)
- CCL18 (C-C motif chemokine ligand 18)
- CCNC (cyclin C)
- CDC14B (cell division cycle 14B)
- CDKN2D (cyclin dependent kinase inhibitor 2D)
- CHRNA4 (cholinergic receptor nicotinic alpha 4 subunit)
- CREB3L1 (cAMP responsive element binding protein 3 like 1)
- DTX2 (deltex E3 ubiquitin ligase 2)
- EIF4G1 (eukaryotic translation initiation factor 4 gamma 1)
- ENPP1 (ectonucleotide pyrophosphatase/phosphodiesterase 1)
- HBB (hemoglobin subunit beta)
- HINT1 (histidine triad nucleotide binding protein 1)
- HLA-DRA (major histocompatibility complex, class II, DR alpha)
- IFNA2 (interferon alpha 2)
- IFT81 (intraflagellar transport 81)
- IGF1R (insulin like growth factor 1 receptor)
- MNAT1 (MNAT1 component of CDK activating kinase)
- NENF (neudesin neurotrophic factor)
- NRP1 (neuropilin 1)
- PIGB (phosphatidylinositol glycan anchor biosynthesis class B)
- PPP1R14B (protein phosphatase 1 regulatory inhibitor subunit 14B)
- PRX (periaxin)
- SLC38A6 (solute carrier family 38 member 6)
- SLC3A2 (solute carrier family 3 member 2)
- SRC (SRC proto-oncogene, non-receptor tyrosine kinase)
- TMEM230 (transmembrane protein 230)
- TSEN2 (tRNA splicing endonuclease subunit 2)
- ULK2 (unc-51 like autophagy activating kinase 2)
- UTP14A (UTP14A small subunit processome component)
- XBP1 (X-box binding protein 1)
- ZWILCH (zwilch kinetochore protein)
